# TPX2

Organism: Homo sapiens
Source: Harmonizome dataset CM4AI KOLF21J CRISPRi Gene Perturbation Atlas
Set type: gene perturbation
Association: gene-gene perturbation associations by differential expression of gene A following perturbation of gene B
Measurement: gene expression by RNA-seq

TPX2, microtubule-associated.  (NCBI Entrez Gene Database, 22974)

Increased expression (212):
CTSD, FSTL4, SPIRE1, OTUD5, TRAK2, MYH10, MYG1, CABLES1, COG8, HECW2, PAPOLG, TOMM34, ERVMER34-1, PRKAG1, PCDHB5, ADNP, ARMC2, TM2D3, ZNF26, FAM161A, CPT1C, PYCR2, NRK, ZNF793, DDX43,
VPS16, IZUMO2, ERCC5, ACER2, NDRG4, MGAT4B, CSK, MSH3, TFPI2, IRAK1BP1, EXOSC10, C17orf58, NOD1, PRPF19, ESRRG, DDAH1, CHST14, SMIM13, MAPK4, RMC1, SBF2, TUNAR, CORO2A, AAR2, PIAS4,
STRIP1, EDNRB, TEX11, MYL9, BCL9L, GRB2, MT1E, NXF1, FBXO27, ZHX1, UTP15, HS6ST2, LRRC49, FAM219A, CCDC32, WDR6, CBX6, CEPT1, C2orf15, P2RY1, ZC3H18, MCC, CCNG1, NMT1, MBD3,
GASK1A, BBX, TCEAL3, FGD3, SPINT2, ATP11C, PPARGC1A, INO80D, RRAGD, SPDYE1, MED13L, PIGG, RNF14, TXLNG, ENPP5, ABCC5, SDHAF1, BRCC3, ZSWIM4, SPRY3, GPR37, HPS6, STAT2, BORCS6, PIP4P1,
ATP5PO, BMERB1, MTARC2, CRAMP1, RTL6, TMEM276, FHIP1B, MTRFR, TENT5D, NOTCH2NLC, DUSP5, ELOVL2, THBS2, FAM78A, TBL1X, MFSD2A, MTMR7, DPP3, ZNF776, EID2, A2M, PPM1B, PPM1N, ARPC5, ARHGAP18,
MYOCD, ANKRD13D, ZBTB25, TBC1D2, TZMP1, TARBP2, UFSP2, ZNF135, NSUN6, ZNF709, PLBD1, HSPA1A, SALL1, VPS29, FLVCR2, POLDIP3, FZD4, NAP1L2, ZFP69, SPATS2L, TMEM259, STK11IP, IL13RA1, EVC2, SCN11A,
ANKRD33B, ACADSB, LRRC37A3, TRPT1, NLE1, KCTD15, ACTR3B, SPATA17, ADCY2, PPP1R13B, CTSA, NR5A2, VARS2, ANKFN1, ZNF429, RBAK, ACY1, TSEN54, HDGF, TBCCD1, PDSS2, NDST1, PGAP2, SEPSECS, HAUS2,
HAUS8, CD2BP2, FRRS1, RGPD8, KCNIP4, GABRA3, PRX, ELMO2, TNK2, PDLIM4, TPD52, PPP1R11, GSTM3, DCUN1D3, DDR1, TNFAIP8, GPR108, MYRIP, PRCC, TRMT10C, DNAJB5, PIAS3, ZNF296, CACNA2D2, EXOSC4,
GRM8, DGKA, VEGFC, YJEFN3, PRDM15, RASSF2, CLCN4, MPP7, STEAP1, GPR153, SLC27A2, ZDHHC14

Decreased expression (186):
INTS2 TMX2 AIFM1 TSPAN6 TRAF4 AMN1 PPP6R1 NDN SYMPK RLIM HMBOX1 TMEM209 ZNF69 MTMR9 CLPX LRRC42 RWDD3 PLPBP MTHFD2L SLC25A17 KYAT3 TMEM219 NES CCDC59 ZNF766
SMIM8 DHRS4L2 HLA-B ZDHHC13 LIN9 AUNIP CYP2R1 NUDT16L1 ECHDC3 TMEM116 MAPKAPK2 TRAPPC4 SPOUT1 SMARCAL1 TRPC4 INTS4 GALNT10 LTV1 FAR2 SRSF6 SPTLC1 TAF1D CCDC40 INTS3 EMC3
HPN DDX54 BLTP3A PRR36 TBC1D1 POLA2 GVQW3 YIPF1 P4HA1 CCNQ KCNN2 ALG2 GPT2 APIP ZW10 ZC3H7A NAGLU TVP23B SIPA1 TCEA1 RSPRY1 FUT8 PPP2R5A CCDC124 TRIM65
NPTN PIK3R4 DCAKD NTNG1 COASY TMEM138 DTX4 RNF138 ELMOD2 BCL2 ZNF3 NAPB PTPRA KANTR SEMA4C MIB2 CCN1 CDK2AP2 SGPP1 TCAF1 CENATAC ZNF791 SLC22A15 FBXO45 MCM8
USB1 RPS28 BCOR ZNF335 INSIG2 RELA UXS1 PRKAA1 METTL6 DNAJC14 TADA2A IL27RA DMXL2 TSPO PGS1 TATDN1 ZFP1 OPN3 CSTF2T RBM23 TSPYL5 PHF10 ADPRS WDR19 TENT4A
CSTPP1 MPC2 CASTOR1 IQANK1 NPIPB13 PSMD10 TRIM8 RILPL1 SOHLH2 FKBP4 INPP1 ACAP3 COQ8B NFKBIE CKMT1B PABIR1 STS FHL1 TCAIM BTF3L4 CFAP57 LEPR ATAD3A TXNDC16 ZDHHC6
MSRB1 SCG5 GPR137B NEU1 NPRL2 MYRFL ETNK2 FAM216A PRPS1 CAND1 IRS2 KDM5C RNF31 ZSCAN5A LNP1 NETO2 PRKRA DTD2 TRIM23 TRIM61 CLK2 ITGA2B COIL RSBN1 DLG5
GPR141 NDUFS2 RACGAP1 SMTN ZCCHC7 WNT5A ENHO PUF60 UBIAD1 BCAP29 RNLS
